# MAP3K21

Organism: Homo sapiens
Source: Harmonizome dataset LINCS L1000 CMAP CRISPR Knockout Consensus Signatures
Set type: gene perturbation
Association: gene-gene associations by differential expression of gene A following perturbation of gene B
Measurement: gene expression by L1000 assay

mitogen-activated protein kinase kinase kinase 21 (NCBI Entrez Gene Database, 84451)

Increased expression (250):
LSM5 MYBL1 PCP4 LYZ PDZK1 NMU RPS4Y1 SLC38A1 CA2 ARG1 SC5D ENOPH1 PPBP ANPEP TYROBP ZBTB18 PF4 GPSM2 NUSAP1 CXCL14 OLFM1 G0S2 HBD ACSL1 THY1
AQP9 ALAS2 TEX30 PLP2 ITGAE GGH TSPAN13 TFR2 CDC20 FGFR2 CSF2RB HOXC6 CXCL9 SEC62 AHSP XPNPEP1 PLEK BID H1-0 BANK1 MAD2L1 WASF1 CDCA4 PAX5 APOLD1
PCCA CHI3L1 CYRIA TNFAIP6 IGFBP4 HEATR1 RAB13 ADIRF ALCAM GATM HOPX MSMO1 BRD4 GRB14 AHNAK2 MMP9 TMEM176B BLNK SLBP SORL1 LAT2 F13A1 CD40 KRT1 PLVAP
EIF1AY NPL LST1 FGFR3 ARL6IP1 RAP1GAP2 PRPF4 CCNE2 SLC30A1 AQP1 FHL1 HCRT QKI SIAH2 SLC19A2 MPP1 COBLL1 TBC1D9 GZMB INSR AP2S1 GBA1LP TPST2 PRDX2 PPP3CA
ATP5F1E TARP CCNC CPE ALDH2 OIP5 CPVL RNF11 SLC37A4 DEPDC1 PRKCB CDC7 GNG11 ADGRG2 ACTA1 TCL1A APMAP ARHGAP29 SDC2 UGCG APLP2 HPN ENO3 HMGB2 CRISPLD2
GLB1L2 COXFA4 BANP SNAP23 ADCY2 TMT1A NELL2 TMEM158 ACKR1 ZBTB16 MYL2 VWF RPS26 TMEM106B TSPO CLU POMZP3 IRAK1 IFT25 AIF1 SDC4 CHN1 DSG1 ATP6V0B TRAPPC2
RETREG1 HLA-DPA1 CYP51A1 SORD HMGCS2 GZMK PSMD2 PDZD8 ATP6AP2 DPT ZCCHC14 TGFBI DEF8 POLD2 HSPB8 CYFIP2 CCL19 KIF18B PDE2A RETREG2 DSC1 LORICRIN DCK SNAP25 XK
RWDD1 PLA2G12A LBR CAPZA2 XCL1 STAT1 RPS17 CSRP2 SLC7A8 CD36 CD8A SLC3A1 EPB42 DCPH1 PPP1R16B GTSE1 ELOVL1 RFC5 OLA1 ATP5ME SH3BGRL3 IGFBP5 PRPF40A POGLUT2 DEFA4
SKP2 AZGP1 ANXA9 ZNF165 KRT2 TSPAN5 TRAPPC2L HHEX ITIH1 CCL4 VDAC1 S100A12 RAMP1 GUK1 EFNB2 ETF1 GOLM1 NRGN RASGRP1 FGFR1 MICAL2 TIMELESS NUTF2 ARG2 ALDOB
COL11A1 HSDL2 ETS2 MTFR1 HELLS ERI2 SLC2A1 CCK PPP2R1B CPT1A RORA MED28 LRRFIP1 ABHD6 PDPK1 SLC25A15 OSBPL8 CREBZF DNMT3B MYH2 GAD1 GGCT NPM3 SLC39A8 HAUS3

Decreased expression (249):
TNFSF10, AKR1C2, AKR1C3, OXA1L, PLAT, AKR1B10, C3, AKR1C1, RARRES1, COG7, CEACAM1, GABRP, KRT7, TM4SF1, COL4A5, SFRP4, NEDD9, SLPI, GPX2, CCNB1, IKBKE, TRIB2, PCNA, KCNN4, MUC4,
BAMBI, BHLHE41, SCGB2A1, NCK1, UCHL1, SPON1, EYA2, LIMCH1, ALDH1A3, KLF4, VLDLR, GPRC5A, NRCAM, LPAR6, DAPK1, ACTA2, CXCL8, TRIM16, FMO2, RXYLT1, UBE2L6, TCIM, MIA, AKR1B1, LGALS3BP,
OPTN, CP, FCGBP, PDGFRA, ERAP2, GUCY2C, COMMD3, LCN2, CFB, COCH, ABCA8, NVL, CFI, GUSBP3, KRT17, TNFAIP2, GCNT3, S100A8, OLFML2A, COG5, SNHG14, TGM2, C7, ZFAND5, SLIT2,
ALOX5AP, FOSB, EHBP1, RIPK4, LAPTM4B, SIK1, ATXN1, HEY1, SLC16A4, COLEC12, MTMR11, PEG10, LGALS13, MAP2K6, SLC26A2, S100A7, S100A9, RRAS, ETHE1, TNFAIP3, FXYD3, DCN, BTG3, MEIS2, CD59,
LAMA4, ABCG2, BIK, TARBP1, DSP, MYLIP, GPATCH8, KYNU, ZC3H12A, TOX3, CRABP1, SRSF5, ADAM10, MUC5B, JUNB, IL2RG, LAMB3, PIEZO2, DEPP1, SLC4A4, ASRGL1, ABLIM1, ALDH1A1, IER5, ATP5F1C,
TBX3, ALDH3B1, ISG20, PAPSS2, CLDN8, NCALD, MPPED2, TBC1D8, BST2, IFI27, FBLN5, WNT5A, FZD7, MSLN, FN1, SOX11, GPI, LGALS9, TNFRSF17, LPXN, MARCKS, SCD5, PNMA1, OAS1, PPP1R15A,
GSTA4, FNDC3B, P2RX4, MCM2, CYP24A1, PLPP2, RTP4, MLPH, OAS2, JAM3, TSPAN8, ALDH3A2, WWTR1, SLC38A6, LITAF, BTBD3, DENND2B, SNAI2, TMEM230, EFEMP1, PFKP, CXCL1, EDN3, MED22, TCF21,
ARHGAP12, LTBP2, CASD1, DMD, CEACAM6, CEACAM7, AHCYL2, CXCL5, MOXD1, COL4A6, GSN, ADH1B, PIGR, KLC1, SSPN, IFITM1, MLLT3, SEMA3C, LIF, CKAP4, DCHS1, IFIT3, SOX13, TIMP3, PHLDA2,
ATF3, IFT88, ARHGEF3, EHF, CASP10, GATA6, PEG3, PTCH1, ENAH, PYGB, ROBO1, MYH10, CLEC2B, MAST4, DTX4, MVP, UPK1B, CERT1, SCGB1A1, SRPX, SOX9, NELL1, ANXA2P2, SCPEP1, XIC,
VPS37B, CLCA4, DRC9, YWHAQ, PLSCR4, TUBB2A, TMPRSS4, GALNT14, CLIC5, CCL20, SPRY2, DNAJC12, LAMC2, MYOF, P3H2, MTUS1, PSMD10, PARD3, SMARCA2, APOL1, NQO1, ID4, GASK1B, MMP10

Link: https://ncbi.nlm.nih.gov/gene/84451
